Organism: Homo sapiens
Source: Harmonizome dataset NIBR DRUG-seq U2OS MoA Box Gene Expression Profiles
Set type: drug perturbation
Association: gene-drug perturbation associations by differential expression of gene following drug perturbation
Measurement: gene expression by RNA-seq

Increased expression (3):
PPDPF, RPS23, RPL7

Set: AC-94-SN51_0.1uM
Dose=0.1uM, US9815842, Example 21, MALT1 protease inhibitor targeting MALT1 (Novartis, 118540138)
Link: https://pubchem.ncbi.nlm.nih.gov/compound/118540138
